CTNNB1
Homo sapiens, Harmonizome dataset LINCS L1000 CMAP CRISPR Knockout Consensus Signatures

catenin (cadherin-associated protein), beta 1, 88kDa. The protein encoded by this gene is part of a complex of proteins that constitute adherens junctions (AJs). AJs are necessary for the creation and maintenance of epithelial cell layers by regulating cell growth and adhesion between cells. The encoded protein also anchors the actin cytoskeleton and may be responsible for transmitting the contact inhibition signal that causes cells to stop dividing once the epithelial sheet is complete. Finally, this protein binds to the product of the APC gene, which is mutated in adenomatous polyposis of the colon. Mutations in this gene are a cause of colorectal cancer (CRC), pilomatrixoma (PTR), medulloblastoma (MDB), and ovarian cancer. Three transcript variants encoding the same protein have been found for this gene.[provided by RefSeq, Oct 2009] (NCBI Entrez Gene Database, 1499)

Link: https://ncbi.nlm.nih.gov/gene/1499
Set type: gene perturbation
Association: gene-gene associations by differential expression of gene A following perturbation of gene B
Measurement: gene expression by L1000 assay

Increased expression (250):
TFPI2, SSBP2, CXCL8, HSPA1A, CHAC1, GPRC5A, ASS1, CCL20, ISG20, COCH, KRT19, CFB, SERPINB2, AKAP12, ANXA1, TSPAN8, NPY1R, XIC, SNCA, HGD, S100P, LCN2, MT1X, HK2, KLHL24,
GULP1, LTF, STXBP2, ASNS, GALC, BIK, CA12, TNFSF10, MT1F, MBOAT7, KDM3A, TGFA, CDKN1A, KMO, TIPARP, VEGFA, TUBB2A, PHLDA2, SAT1, IFI27, PDZK1IP1, IRF7, RAMP1, ZYX, RGS2,
HGF, SPON2, TRIP6, DNAJC12, PLAAT4, BIRC3, H2AC6, S100A11, GADD45A, MSMB, REG1A, TSPO, LSM5, MT1G, STEAP1, TSPAN1, KRT15, LGALS3BP, PI3, GPR137B, RELB, BASP1, MT1H, KRT14, WDR45,
FGB, NID2, KRT18, MT1M, MUC5B, SYT1, MDK, JARID2, PLK2, STC1, SERPINA1, FGG, H2BC5, KCNJ16, TCN1, TMEM45A, SLC4A4, CTSA, PPP1R16B, NELL2, PDGFC, SLPI, ARHGAP29, ARID4B, SORBS3,
GCNT3, MFSD1, CSRP2, BCL3, FKBP11, KRT13, DDIT3, ASPA, STAT1, RELN, GPM6B, TFPI, FEM1C, MGLL, NMRK1, HTATIP2, HSPA2, ADGRE5, SULT1C2, PLAAT3, MICAL1, PFKFB3, CXCL2, CHIC2, FAM13A,
CALB1, CCNG2, COG7, SPR, NDRG1, TGM2, IRS2, PLPP2, IPO13, MID1IP1, MT1HL1, DNAJB1, KRT17, CSTA, PIK3IP1, HERC6, MVP, IGF1R, TTC39A, HSPB1, EFNA1, CRYBG1, HSPA6, IL32, KDM6A,
CXCL13, ADAMTS1, POLDIP2, SYBU, HTR2B, P4HA2, ARHGEF2, APOC1, ATF3, SLC25A46, JCHAIN, MAGEA1, TFRC, PBLD, CLEC11A, SMURF2, FGF13, ITPRID2, FKBP1A, ECM1, PPP1R15A, PARP12, PTEN, KDELR3, FIS1,
ITGA5, CD37, CITED2, KRT8, MICAL2, TMEM176B, AOC1, PLOD2, SLC3A1, ARPC3, PRAME, PPDPF, SQSTM1, BEX4, TNIP1, LXN, SERPINB1, CDH6, PRSS21, ADIRF, SLC67A1, HLA-B, MINK1, ITGAM, PELI2,
COMT, SLC6A8, HSPB8, MT2A, TUBB6, PRKAR2B, PLCB1, JUNB, JMJD6, PELO, MTF2, RRAGD, R3HDM4, CTSC, CPM, SERPINA5, RIN2, HMGA1, DDIT4, CAMK2N1, SLC31A2, EPB41L3, OGFRL1, DNAJB2, CYFIP2,
HMGCS1, NT5E, ELF3, MAFF, DDT, NUPR1, CYP1B1, PPP2R3A, GOLT1B, SLC39A8, CRYAB, IFI6, DDX11, ANK2, ARPC1B, SLC25A1, S100A7, MAP4K4, EGR1, CXCL1, YPEL5, PTGDS, HLA-DQA1, ALDOB, ZBTB16

Decreased expression (250):
MAP7, CXCL14, CDCA4, BAMBI, SFRP4, PHACTR2, CCNF, IARS2, DNAJA3, NFATC3, CD1E, AGPAT5, PTGIS, EIF1AY, GLO1, RCN2, PRKD3, RPS4Y1, ACTB, EXPH5, XPO7, IFT57, APLP2, IDH2, TACC1,
VPS72, CALD1, PAFAH1B1, ADAM28, HOPX, FABP7, AURKB, EREG, COMP, CLIC3, CHEK1, MFAP5, CADM1, PDLIM3, RNASE1, SPARCL1, HNRNPA3, NR1D2, PLPBP, CPE, MANF, NPR3, TIMM22, DCAF10, PDPK1,
IMPA2, KIF15, SCG5, DDHD2, TSPAN7, COL8A1, PRMT1, CDC20, TIMP3, SMARCA1, KLK5, PPA1, RNPS1, HOXA5, CHI3L1, FBN1, GGH, HS2ST1, CPVL, SRSF1, DLGAP5, CNOT7, SPRY1, CCNA2, ANXA6,
PBX3, DPYSL3, UNG, CSK, USP7, CD1B, CD99, C1QTNF3, ACTG2, FHL1, ACTA2, DLAT, ETS2, PDE4B, SUB1, IL18, ADAT1, ANGPT1, MMP2, DCPS, GET1, CCNB2, SPRED2, KDM1A, H2AX,
IFRD2, ZW10, DCXR, ST6GALNAC5, METRN, TRMT112, HYOU1, LGR5, MFHAS1, ACSL5, NCAPD3, RPA3, ASH2L, ZDHHC13, PAXIP1, PRDX4, AQP1, TNKS, ANOS1, PCLAF, CD93, CENPF, RPS6KA3, KIF11, GPSM2,
COL4A3, HMGCR, STARD7, IPO5, THAP12, NUCKS1, MSH2, ZNF395, SLIT2, ELAVL1, CCDC92, AUTS2, ZSCAN31, HMGB1, SPARC, MIS18A, PTK7, ACOT9, CXCR4, FOCAD, TLR4, PROM1, CDH11, FAM169A, SPON1,
KIF14, TMEM38B, RDX, HMGB3, METTL8, NUSAP1, PCSK1, MDFIC, PER3, TPX2, EPHB2, SPRY2, FTO, BIRC5, NOVA1, CALCRL, CCND1, NDNF, CD40, PRKCH, ANXA3, SCRG1, PRRX1, SUMO3, CFAP298,
ME2, THYN1, ADGRE1, CD36, MYCL, NCAPG2, BCAT1, IGF1, MYH10, TYMS, HSD11B1, DAG1, SIVA1, MTHFD1, SF3B3, WWC3, RPRD1A, SLC25A15, PROCR, ELANE, FGFR3, NUDT21, HMMR, IVNS1ABP, CNPY3,
MPZL2, TSEN2, ADGRF5, LCP1, TFDP1, EIF4G1, MCM6, ST6GALNAC2, EIF2AK2, CRK, U2AF1, TNC, PON3, CTSZ, FABP4, CEP57, WIPI1, GINS1, TK1, RBBP4, ICMT, CASP10, CCND2, ATP6V1B2, DHCR7,
PPP1CB, H1-0, ILF2, E2F8, ASF1B, EPYC, THOC7, PRPF8, HSD17B6, ELN, SETMAR, KDM5D, GOT2, RSU1, RPA1, ADA, RAPSN, SERPINB8, TRMT11, SLCO1B3, COL10A1, CCDC25, KCNN4, EML4, APH1A
